difenidol-7406
Homo sapiens, Harmonizome dataset CMAP Signatures of Differentially Expressed Genes for Small Molecules

Set type: small molecule perturbation
Association: gene-small molecule associations by differential expression of gene following small molecule perturbation
Measurement: gene expression by microarray

Increased expression (97):
- ABCA7 (ATP binding cassette subfamily A member 7)
- AHCYL2 (adenosylhomocysteinase like 2)
- APOE (apolipoprotein E)
- ARID1A (AT-rich interaction domain 1A)
- ASPHD1 (aspartate beta-hydroxylase domain containing 1)
- ATP2A3 (ATPase sarcoplasmic/endoplasmic reticulum Ca2+ transporting 3)
- B4GALT4 (beta-1,4-galactosyltransferase 4)
- BBS9 (Bardet-Biedl syndrome 9)
- BCL2L10 (BCL2 like 10)
- BMP6 (bone morphogenetic protein 6)
- C2CD2L (C2CD2 like)
- CCNO (cyclin O)
- CCNP (cyclin P)
- CD70 (CD70 molecule)
- CD79B (CD79b molecule)
- CD83 (CD83 molecule)
- CDK10 (cyclin dependent kinase 10)
- CDKN1C (cyclin dependent kinase inhibitor 1C)
- EFNB3 (ephrin B3)
- EGFR (epidermal growth factor receptor)
- EHBP1L1 (EH domain binding protein 1 like 1)
- EPHB4 (EPH receptor B4)
- ESR1 (estrogen receptor 1)
- FAAH (fatty acid amide hydrolase)
- FADS3 (fatty acid desaturase 3)
- FGF4 (fibroblast growth factor 4)
- FSTL3 (follistatin like 3)
- GABRR2 (gamma-aminobutyric acid type A receptor subunit rho2)
- GALR3 (galanin receptor 3)
- GGT1 (gamma-glutamyltransferase 1)
- GPX2 (glutathione peroxidase 2)
- GRK2 (G protein-coupled receptor kinase 2)
- H2AC18 (H2A clustered histone 18)
- HAUS5 (HAUS augmin like complex subunit 5)
- HLA-DQB1 (major histocompatibility complex, class II, DQ beta 1)
- HSF1 (heat shock transcription factor 1)
- IFITM1 (interferon induced transmembrane protein 1)
- IFT38 (intraflagellar transport 38)
- IGHG1 (immunoglobulin heavy constant gamma 1 (G1m marker))
- IL11 (interleukin 11)
- IL17RA (interleukin 17 receptor A)
- IL4R (interleukin 4 receptor)
- IRF5 (interferon regulatory factor 5)
- ITGAM (integrin subunit alpha M)
- JMJD4 (jumonji domain containing 4)
- KIAA0485
- KIF3C (kinesin family member 3C)
- LAMP1 (lysosome associated membrane protein 1)
- LMNA (lamin A/C)
- MAPK14 (mitogen-activated protein kinase 14)
- MBOAT7 (membrane bound acylglycerophosphatidylinositol O-acyltransferase MBOAT7)
- MDM2 (MDM2 proto-oncogene)
- MLLT10 (MLLT10 histone lysine methyltransferase DOT1L cofactor)
- MTRF1L (mitochondrial translation release factor 1 like)
- MVD (mevalonate diphosphate decarboxylase)
- MXD4 (MAX dimerization protein 4)
- NCAPH2 (non-SMC condensin II complex subunit H2)
- NDE1 (nudE neurodevelopment protein 1)
- NPFFR1 (neuropeptide FF receptor 1)
- PALM (paralemmin)
- PBXIP1 (PBX homeobox interacting protein 1)
- PCDH12 (protocadherin 12)
- PCDHGA3 (protocadherin gamma subfamily A, 3)
- PCDHGC3 (protocadherin gamma subfamily C, 3)
- PODNL1 (podocan like 1)
- PPIL2 (peptidylprolyl isomerase like 2)
- PPP1R15A (protein phosphatase 1 regulatory subunit 15A)
- PRY (PTPN13 like Y-linked)
- PTN (pleiotrophin)
- QSER1 (glutamine and serine rich 1)
- RABEP2 (rabaptin, RAB GTPase binding effector protein 2)
- RAP2B (RAP2B, member of RAS oncogene family)
- RIPOR1 (RHO family interacting cell polarization regulator 1)
- RNF39 (ring finger protein 39)
- SCN1B (sodium voltage-gated channel beta subunit 1)
- SFI1 (SFI1 centrin binding protein)
- SIRT3 (sirtuin 3)
- SLC23A2 (solute carrier family 23 member 2)
- SLC25A21 (solute carrier family 25 member 21)
- SLC52A1 (solute carrier family 52 member 1)
- SMR3A (submaxillary gland androgen regulated protein 3A)
- SP1 (Sp1 transcription factor)
- SPRED2 (sprouty related EVH1 domain containing 2)
- STK4 (serine/threonine kinase 4)
- SULT1B1 (sulfotransferase family 1B member 1)
- SYNGR1 (synaptogyrin 1)
- TAC3 (tachykinin precursor 3)
- TLN2 (talin 2)
- TRAPPC14 (trafficking protein particle complex subunit 14)
- TRPM4 (transient receptor potential cation channel subfamily M member 4)
- USB1 (U6 snRNA biogenesis phosphodiesterase 1)
- USP7 (ubiquitin specific peptidase 7)
- VDR (vitamin D receptor)
- ZER1 (zyg-11 related cell cycle regulator)
- ZNF227 (zinc finger protein 227)
- ZNF230 (zinc finger protein 230)
- ZNF484 (zinc finger protein 484)

Decreased expression (98):
- NDUFAF7 (NADH:ubiquinone oxidoreductase complex assembly factor 7)
- HIRA (histone cell cycle regulator)
- ABCC5 (ATP binding cassette subfamily C member 5)
- IGSF1 (immunoglobulin superfamily member 1)
- CLK2 (CDC like kinase 2)
- LHPP (phospholysine phosphohistidine inorganic pyrophosphate phosphatase)
- ZNF219 (zinc finger protein 219)
- HIRIP3 (HIRA interacting protein 3)
- ZW10 (zw10 kinetochore protein)
- GLB1L2 (galactosidase beta 1 like 2)
- HPS6 (HPS6 biogenesis of lysosomal organelles complex 2 subunit 3)
- NME6 (NME/NM23 nucleoside diphosphate kinase 6)
- DDX31 (DEAD-box helicase 31)
- ASB9 (ankyrin repeat and SOCS box containing 9)
- RAC3 (Rac family small GTPase 3)
- GAN (gigaxonin)
- RWDD3 (RWD domain containing 3)
- MGA (MAX dimerization protein MGA)
- GPR19 (G protein-coupled receptor 19)
- PDZRN3 (PDZ domain containing ring finger 3)
- SOBP (sine oculis binding protein homolog)
- P2RY6 (pyrimidinergic receptor P2Y6)
- SCML1 (Scm polycomb group protein like 1)
- SYNJ2BP (synaptojanin 2 binding protein)
- HDHD3 (haloacid dehalogenase like hydrolase domain containing 3)
- GTPBP2 (GTP binding protein 2)
- DAPP1 (dual adaptor of phosphotyrosine and 3-phosphoinositides 1)
- LTBR (lymphotoxin beta receptor)
- TCTA (T cell leukemia translocation altered)
- GNL1 (G protein nucleolar 1)
- RPS6KC1 (ribosomal protein S6 kinase C1)
- PECR (peroxisomal trans-2-enoyl-CoA reductase)
- SFT2D2 (SFT2 domain containing 2)
- TAF1A (TATA-box binding protein associated factor, RNA polymerase I subunit A)
- IFT46 (intraflagellar transport 46)
- CHST12 (carbohydrate sulfotransferase 12)
- C3orf52 (chromosome 3 open reading frame 52)
- MTCL1 (microtubule crosslinking factor 1)
- BAX (BCL2 associated X, apoptosis regulator)
- BRWD1 (bromodomain and WD repeat domain containing 1)
- STBD1 (starch binding domain 1)
- ATAD3A (ATPase family AAA domain containing 3A)
- RAP1GAP2 (RAP1 GTPase activating protein 2)
- FHOD1 (formin homology 2 domain containing 1)
- ZBED8 (zinc finger BED-type containing 8)
- RAPGEF6 (Rap guanine nucleotide exchange factor 6)
- CCDC15 (coiled-coil domain containing 15)
- RCL1 (RNA terminal phosphate cyclase like 1)
- ERN2 (endoplasmic reticulum to nucleus signaling 2)
- SERPINA3 (serpin family A member 3)
- TRIM25 (tripartite motif containing 25)
- POR (cytochrome p450 oxidoreductase)
- PLCB3 (phospholipase C beta 3)
- CTSV (cathepsin V)
- SLC25A10 (solute carrier family 25 member 10)
- BEX4 (brain expressed X-linked 4)
- PRKX (protein kinase cAMP-dependent X-linked catalytic subunit)
- LRRC8E (leucine rich repeat containing 8 VRAC subunit E)
- C6orf47 (chromosome 6 open reading frame 47)
- MUTYH (mutY DNA glycosylase)
- ZNF8 (zinc finger protein 8)
- FBRS (fibrosin)
- SNX16 (sorting nexin 16)
- TEAD3 (TEA domain transcription factor 3)
- PAFAH1B2 (platelet activating factor acetylhydrolase 1b catalytic subunit 2)
- HSPBAP1 (HSPB1 associated protein 1)
- SUV39H2 (SUV39H2 histone lysine methyltransferase)
- IRF9 (interferon regulatory factor 9)
- PIGL (phosphatidylinositol glycan anchor biosynthesis class L)
- LOC100272216
- SNHG20 (small nucleolar RNA host gene 20)
- HMBOX1 (homeobox containing 1)
- MBTD1 (mbt domain containing 1)
- CEP83 (centrosomal protein 83)
- KIFC1 (kinesin family member C1)
- TSC22D4 (TSC22 domain family member 4)
- FAM30A (family with sequence similarity 30 member A)
- COQ6 (coenzyme Q6, monooxygenase)
- RWDD2A (RWD domain containing 2A)
- DGKD (diacylglycerol kinase delta)
- SRGAP2 (SLIT-ROBO Rho GTPase activating protein 2)
- TTC31 (tetratricopeptide repeat domain 31)
- SUPT3H (SPT3 homolog, SAGA and STAGA complex component)
- AP1G2 (adaptor related protein complex 1 subunit gamma 2)
- LMNB1 (lamin B1)
- SLC67A1 (solute carrier family 67 member 1)
- SKIC2 (SKI2 subunit of superkiller complex)
- DEAF1 (DEAF1 transcription factor)
- AP1S1 (adaptor related protein complex 1 subunit sigma 1)
- QTRT1 (queuine tRNA-ribosyltransferase catalytic subunit 1)
- FANCF (FA complementation group F)
- LRP5 (LDL receptor related protein 5)
- OPA3 (outer mitochondrial membrane lipid metabolism regulator OPA3)
- SALL2 (spalt like transcription factor 2)
- RSAD1 (radical S-adenosyl methionine domain containing 1)
- TNFSF13 (TNF superfamily member 13)
- CWF19L1 (CWF19 like cell cycle control factor 1)
- NR1H3 (nuclear receptor subfamily 1 group H member 3)
